Rapamycin_LS 180
Homo sapiens, Harmonizome dataset Tahoe Therapeutics Tahoe 100M Perturbation Atlas

Rapamycin perturbation in LS 180 cell line (Tahoe Therapeutics)

Set type: drug perturbation
Association: gene-drug perturbation associations by differential expression of gene following drug perturbation
Measurement: gene expression by RNA-seq

Increased expression (100):
FAT1, DSPP, EEF2, HSP90AB1, VEGFA, EZR, P4HA1, KRT8, EEF1A1, SPTBN1, PTPRR, KRT18, HSPA8, ATP1B1, GPRC5A, FTH1, ABHD2, ONECUT3, CEACAM5, KCNK1, TPM3, LMO7, IQGAP1, FLNB, NDRG1,
FAM13A, DSG2, CDCP1, PPP1R15A, RPL3, ITGB4, PLEC, ASPH, EHF, SLC2A1, CALB1, ITGA2, CEMIP, EIF4B, PHLDA1, KDM7A, KLF3, GBE1, EIF3A, GRIN2B, CANX, ITPRID2, BACE2, MUC17, ANXA2,
RPL21, ARHGAP5, RPS18, LIMCH1, PARD3B, PDE4D, HDLBP, TMSB4X, AHNAK, BNIP3L, LAMC2, ZNF292, DYNC1H1, GREB1L, PTEN, FERMT1, PSD3, FHIP1A, AFF1, PFKFB3, PGK1, GOLGB1, MXI1, RPL29, GAREM1,
CLCN3, PATJ, PRSS3, PHF3, EIF4G1, EGFR, UACA, FOXP1, ST3GAL1, AXIN2, RPL18, BNIP3, TBC1D5, KTN1, CCSER1, SH3D19, INSR, DDX60, NEDD9, SPTAN1, ABHD17C, PDIA4, CSDE1, SPRED1, SLC6A20

Decreased expression (100):
PTMA GAPDH TMSB10 VCL TPT1 HSPA5 RPL35A GMDS GPHN FTL RPS6 RPS8 ACTG1 RPL9 RPS29 RPLP1 RPS24 IER3 RPLP2 SLC7A11 RPS23 RPL37A RPL31 PDLIM5 LOC102724023
MUC6 RPS13 RPL34 EXT1 RPL11 S100P RPS27A HSP90B1 EGR1 HERPUD1 MDM2 RPL38 AGR2 EIF1 PNISR ATP5F1B HNRNPH1 AREG S100A10 SCD RPS25 PABPC1 RPL23 IARS1 RAB1A
RPL19 VDAC1 VMP1 RPS3 RAB10 RBM39 RPS19 RPS11 MBNL1 TRIM2 EIF5B SETD5 UQCRB RPL7A USP53 SEC31A RPL36 GFPT1 RPL28 RPL5 FBXO11 FDPS RPS21 GNAS ATF4
EPCAM SLC25A5 GARS1 HMGB1 TAF1D H3-3B YWHAB ANKRD11 MYO1E KPNB1 RPL37 UBE2D3 SLC38A2 RPS20 INSIG1 NAP1L1 POMP TRA2A ADIPOR2 B2M NOP58 NCOR1 ZFAND3 RPL27A SLC25A3
